# Yersinia enterocolitica_mouse_Peyer's patch_GDS2100_microbe:85

Organism: Mus musculus
Source: Enrichr library Microbe Perturbations from GEO
Set type: genes differentially expressed after infection
Resource: http://www.ncbi.nlm.nih.gov/geo/

Up-regulated or higher (409):
Hsp90ab1, Rpl37, Golm1, Tyrobp, Lamc2, Snd1, Krtcap2, Atp5mj, Galnt2, Selenof, Rab5if, Tnpo1, Ccl2, Selenot, Prdx5, Pabpc1, B2m, Rpl28, Rrbp1, C4a, Arf4, Ptma, Anxa2, Rps11, Defa24,
Defa2, Tpi1, Wdr1, Cdcp1, Defa30, Thbs1, Mrpl52, Plp2, Pkm, Sft2d1, Sprr2a1, Krt19, Dscaml1, U2af2, Lmo7, Slc35b1, H3f3b, S100a10, Igkv4-58, Tuba1a, H2az1, Tspan8, Sat1, Impdh2, Ddx39b,
Hspa8, Atp6v0c, Gng5, Igk-V1, Il1b, Slfn2, Cst3, Actg1, Serping1, Slc12a2, Itln1, Lamp2, Ahnak, Reg3g, Iigp1, Hspe1, Nucleolin, Adamdec1, Ctnnb1, Gpx2, Rac1, Ccr1, Psma6, GM19286, Hdlbp,
Shisa5, Erdr1x, Il1rn, Anxa5, Ptp4a1, Mmp10, Mmp3, Emp1, C1qa, Ifitm3, Tspo, Anapc5, Cd14, Ppp4c, Morf4l2, Cd164, Hmox1, Slfn4, Polr2l, Ftl1-ps2, Fkbp4, Copb2, Arg1, Gbp3, Rps3,
Atp1b3, Rnf149, Txn1, Uba7, Ap1s1, Fbl, Igkv4-70, Cd63, Irf1, Cpne3, Yif1a, Dcn, Csf3, H2-Q7, Lgals2, Eng, Eif3d, Cxcl9, Hif1a, Dbnl, Socs3, Apoe, C1qc, Tram1, Igkv4-71,
Bcl2a1d, Psmb10, Atf4, Defa17, Psmb3, Cebpb, Rpl22l1, Ndufv1, Tfrc, Clu, Cfl1, Serpina3g, Rnaset2a, Pcbp1, Myadm, Srsf6, Psmb8, Mfge8, Rsad2, Prss32, Sem1, Rpl37a, Srsf2, Cxcl2, Agr2,
Tpt1, Pgk1, Tgtp1, Sec61a1, Uba2, Plac8, Fth1, Abracl, Cyba, Cpt1a, Ly6c1, Psap, Hdc, Cxcl1, Itgb1, Psmb2, Btf3, Cyc1, Hspa5, Ak2, Rps19, Ewsr1, Gpx3, Tuba1c, Gnai2,
Snu13, Cstb, Defa23, Mrfap1, Syngr2, Rps2, Igkv4-74, Slfn1, Gbp7, Ifi211, Srpra, S100a6, Tnfaip2, Mptx1, Prdx1, Pdia3, Dmbt1, Npm1, Rpl23a, Rpl7a, Msrb1, Defa26, Cps1, Hnrnpa2b1, Elf3,
Tomm5, Il1r2, Mt2, Rps3a1, Lbr, Morf4l1, S100a11, Sprr2b, Arl1, AW112010, Gsr, Eif3c, Rpl7, Iglc2, Ran, Tmed2, Rbbp7, Dynll1, Igkv4-91, Ywhag, Timm13, Ifi47, Pdhb, Plet1, Arpc4,
S1pr3, Acod1, Lilrb4a, Banf1, Socs1, Timp1, Eif2s3x, Irgm2, Il1a, Basp1, Vasp, Pira13, Pfkl, Lilrb4b, Ctss, Igkv1-117, Clic1, Igh-VJ558, Gbp2, Rps27a, Ero1a, Tubb6, Ybx1, Muc17, Tap1,
Ly6e, Cct3, Mrpl51, Timm23, Lyz2, Tagln2, Uqcrb, Man2a1, Scx, Tcn2, Gml2, Sumo3, Atox1, Gpi1, Igkv4-68, Ccnb2, Gm15772, Tubb5, Sec61g, Nop10, Capns1, Tmem119, Prdx3, Igk, Hk2,
Ccl21a, Pold2, Gm11353, Prom1, Psma2, Sri, Igkv4-59, Mir686, Erh, Sprr2i, Trim28, Psmc6, Saa3, Tmem176b, Dolpp1, Herc1, Tmsb4x, Ppa1, Ly6a, Clps, Xbp1, Mpeg1, Col4a2, Pgam1, Cldn2,
Hspa9, Krt7, Rnf26, Pcid2, Rack1, Akt1, Selplg, Dnaaf10, Hsp90aa1, Hmgn1, Spink4, Arf1, S100a8, Hk1, Kcnk1, Sprr2e, Lgals1, Lgals9, Serpinh1, Snrpd2, Rps15a, Cltc, Dusp1, Rnf10, Marcksl1,
Skap2, Col1a1, Hdgf, Srsf5, Tmsb10, H2-K2, S100a9, Mmp7, Hspd1, Cd38, Eef2, U90926, Prdx6b, Akr1b8, Nomo1, Ighv1-74, Hnrnpm, Cbfb, Rplp0, Rbm3, Rpl3, Tab2, Cdc37, Plscr1, Ssrp1,
Nhp2, Eno1b, Hsd17b12, Igkv4-72, Anp32b, Cebpd, Ca4, Pla2g1b, Lgals4, Msn, Col4a1, Arl2bp, Lrrc59, Psmd6, Gapdh, Rps6, Grina, H2-T22, Azin1, Tuba1b, Ssr3, Ldha, Laptm4a, Psma3, Ier3,
Snrpe, Sprr2g, Nfkb1, Plaur, Manf, C3, Lrg1, Ptpn1, Clic4, Igtp, Cct5, Aldoa, Eif3b, Cxcl5, Gm11847, Ighv1-54, Hsp90b1, Hbb-b1, Ang3, Ceacam1, Cct7, Mprip, Bzw2, Pomp, Mthfs,
Tat, Isg20, Rnf145, Gnai3, Igkv4-55, Prdx6, Gtpbp4, Nutf2, Elob

Down-regulated or lower (191):
Fbp2, Ighg, Cyp3a16, Slc5a1, Rpl34, Arg2, Gstm3, Clca1, Gk, Klf4, Fabp1, Cyp4b1, Anxa4, Cd79b, Slc3a1, Nudt4, Cox6a1, Aoc1, Ndufa7, Rfk, Rbp2, Xpnpep1, Dxo, H1f2, Retreg1,
Pdzk1, Apoa1, Gm6570, Jund, Atp5if1, Hsd17b4, Slc3a2, Ezr, Pigr, Guca2b, Pnp, Anpep, Defa35, Rac2, Rdh7, Glrx, Cd74, Slc51a, Mdh2, Sesn1, Cyp2d12, Lamp1, Ndfip1, Gm10221, Kdelr1,
Cyp4v3, Dstn, Pgrmc1, Rnf167, Mme, GM19491, Acsl5, MARC2, Adipor2, Tff3, G6pc1, Lct, Ighg2b, Mpp1, Abcb1a, Ephx2, Maoa, Sult1d1, H2-Aa, Ms4a1, Cyp3a13, Myl12a, Phyh, Myl12b, Hip1r,
Cystm1, Rpl27a, Slc2a2, Rps18-ps6, Acaa2, Slc7a7, Igkv6-23, Gna11, Sst, Gstm1, H2bc4, Cox7c, Krt20, Mgst3, Atp5po, Dnase1, Snx9, Sult1b1, Fam151a, Crip1, Acadm, Fahd1, H2-Q1, Cyp2b10, Cd52,
Cdhr5, Cideb, Arf5, Apoa4, Tob1, Plk3, Ubb, Aldob, Ccr6, Arl6ip1, Hadh, Hsd17b11, Ccng2, Erbb3, Rps16-ps2, Cubn, Fcgbp, Bsg, Sptssa, Myo5b, Ugt2b34, Slc25a36, Cd24a, Abcd3, Slc31a1,
Cndp2, Apoc2, Slc7a9, Calm1, Cyb5a, Cmbl, Rnasek, Igkv12-46, Slc39a4, Ddc, Reep6, Tm4sf5, Akr1b7, Vamp8, B4galnt2, Zg16, Smdt1, Vil1, Rpl19, Cyp3a25, H3c14, Scp2, Mep1b, Vnn1, Rps27rt,
St3gal4, Plbd1, Ocm, Defa20, Acaa1a, Fabp2, Arfgef1, Tle5, Cyp2c67, Pepd, Igk-V28, Muc13, Ptgr1, Cyp2d26, Atp5f1e, Abcc3, Slc34a2, Dhrs1, Enpep, Calml4, Nherf1, Atp6v0e2, Aldh1a1, Ccl25, Ada,
Cyb5r3, Reg3b, Atp5c1-ps, Itpk1, Gimap4, Pmp22, Ugt1a10, Fabp6, Igkc, Rps23, Slc27a4, Cyp3a11, Ace2, H2ac6, Rpl41, Rps10

Study: GDS2100
